Gene set: facioscapulohumeral muscular dystrophy DOID-11727 human GSE15090 sample 540
Species: Homo sapiens
Database: Enrichr library Disease Perturbations from GEO
Study: GSE15090
Set type: genes differentially expressed in disease samples or models against controls
Resource: http://www.ncbi.nlm.nih.gov/geo/

Up-regulated or higher (371):
ZCRB1, HLA-B, TMSB4X, COL15A1, UBC, NPC2, ACTN2, SLC40A1, NDUFB4, GABARAP, PNRC1, C3, HLA-DPA1, SF3B1, C1S, CAV1, RGS5, PFKM, IQGAP1, ACTA1, ATP6V1E1, EEF1A1P9, SLC25A5, CYAT1, ACKR3,
PPT1, RRAGD, DPYSL2, SORBS1, MYOM2, YWHAB, EMP1, SERPINF1, SH3BGRL, PDLIM3, APOD, SMOC2, PLS3, MIMS2, GBE1, RNASE1, CD59, SPARCL1, UBE2Q2, EIF4A1, NDUFB10, HSPA2, TM9SF2, HBA1, ASPN,
SLC25A12, APOO, CFL1, HLA-DRB1, SELENOS, TCEAL4, CHMP3, YWHAQ, RPL4, HLA-DRB5, NPTN, HSPB8, NARS1, PCMT1, ITM2A, GYG1, NUCKS1, VIM, PSMD1, MPC1, TUBA1B, CDK2AP1, KLHL31, HNRNPA3, RNF13,
LOC100129361, TMOD1, TUBB6, MRPL15, CD55, EEF1A1, ACTB, AP3S1, RPL13AP6, UFC1, AKR1C1, COX4I1, DYNLT1, ECHS1, XIRP1, IMMT, TGFBI, CHCHD3, HIGD1A, ENO3, APOBEC2, NRAP, PDHB, IFITM3, ANXA1,
CFH, HLA-DRA, SPARC, MYOC, ATP5F1B, RAP1B, PSMD14, THBS4, MEF2C, NACA, RNF146, HLA-E, FHL1, LGALS3, GDI2, TPM1, TNXA, TMBIM4, MIR22HG, NGRN, FAM162A, PCOLCE2, RPL3, NDUFB9, LIMCH1,
STOM, HIF1A, HLA-DQA1, IFITM2, HBB, MAOA, FHL2, SRSF5, KCTD12, CFHR1, PLPP1, PSAP, PABPC1, PDGFRA, MAMDC2, ARL6IP5, CTHRC1, GPNMB, NBPF11, H3P6, PSMB4, RND3, SLC38A1, RPLP0, PGK1,
FNDC1, CMYA5, ACTC1, MCU, KANSL2, HSPB3, DNAJB4, LYSMD2, CYFIP1, TNNC1, TUBA1C, SNURF, TMOD4, F13A1, ACTG1, NBPF15, CSTB, ACTR3, RRAD, ZNF106, CD99, IGHG2, CXCL12, ANXA5, PTMA,
TPI1, BTBD1, HMGB1, SMYD1, PDGFRL, NMRK2, FN1, SERPING1, ADIRF, MGP, CILP, IGFBP6, CASQ1, MYL11, C1R, LMOD2, MYH6, ARPC2, CYBRD1, PGM1, PKM, MORF4L1, ALDH9A1, GJA1, EPDR1,
COL6A3, IRX3, KCNJ2, LAMC1, ISCU, NDUFB8, TMED10, CPA3, A2M, HLA-A, PTP4A2, MRFAP1, MAPK6, FTL, COQ10A, LYVE1, PVALB, SCARA5, CLEC3B, BTN3A2, DDX5, SGCG, PLPP3, TIMM8B, PLA2G2A,
NBPF10, CFD, RSRC2, MFSD1, RPL13A, LRP1B, TIMP1, MALAT1, ATOSA, S100A10, COL3A1, IFITM1, ADD3, HLA-C, STIMATE, DYNLL1, HERPUD1, BNIP3L, RNASEK, RGS2, TSPAN7, CCDC80, ITM2B, SYNC, HNRNPA1P10,
SLC25A3, YWHAZ, CFAP95, NAA50, S100A6, GOT1, ANKRD37, ADH1B, UQCRFS1, VCAN, PABPC3, DSTN, ATP5PB, TUBA1A, ABRA, PHKA1, PCYOX1, MAP1LC3B, NBPF14, RCAN2, RPS26, COX8A, SPCS1, CLDN12, CXCL14,
CKMT2, ETFDH, SPPL2A, FBP2, RHOA, LUM, TIMP3, SAT1, SAR1B, DPT, PRSS23, TGFBR3, WWP1, TTN, BOLA3, SLN, GNG10, HMGN3, PRDX3, ADI1, SMTNL2, SMIM20, ALDOA, OAT, CD302,
NDUFA9, EEF1G, RPS4Y1, ITGB1BP2, TIMP2, DCN, LAPTM4A, GHITM, AKR1C2, NT5C3A, FAM47E, PPIA, TNNT1, CHCHD2, OPTN, ARF4, AK3, LDHA, SFRP4, MFAP5, MYH8, MRPS33, CRIP1, NNMT, STRADB,
CD9, TOB1, AZIN1, ANXA2, SDCBP, MDH1, IARS1, EIF3D, ANXA4, BIRC2, NCOA4, HADHB, ABCA8, LUZP6, TMSB10, EFEMP1, CKM, BNIP3, COL1A2, ACTA2, GSTM3, PRKAG1, RPL19, FSTL1, REEP5,
SETD7, MYH2, ABLIM1, SYNE3, EIF1, PPIB, USP13, CTSK, CHRDL1, FBN1, B2M, EMC4, S100A4, DECR1, DCTN6, DDAH1, DHX15, CD63, JCHAIN, OST4, GABARAPL2

Down-regulated or lower (228):
ACADM, ACADVL, ACO2, ACSL1, ACTN3, ADHFE1, ADSS1, AGL, ALDH2, ANKRD23, AOPEP, AQP4, ART3, ASB2, ASB5, ATP1A2, ATP1B1, ATP5PF, ATP5PO, BAG3, BCL6, BTF3, BZW2, C10orf71, C12orf75,
C4orf54, CA3, CACNA1S, CASQ2, CAVIN4, CCNG1, CDKN1B, CFL2, CHKB-CPT1B, CHURC1, CIMIP2B, CISD1, COX7A1, COXFA4, CRYAB, CSRP3, CWC15, CYC1, DAB1, DDIT4, DDIT4L, DGCR6L, DNAJB6, DUSP13B, DUSP26,
DUSP3, EEF1B2, EEF1D, EEF2, EIF1AX, EIF3E, EIF4H, ERH, FABP3, FITM1, FKBP3, FKBP5, FLNC, FTH1P5, FXYD1, GLRX, GNG5, GPD1L, GPN3, GSDMC, GSTT1, H2AZ1, HEBP2, HHATL, HJV,
HSPB1, IDH2, IFIT1, IGFN1, IL17D, IL32, IPO7, JPH1, KLF10, KLHDC3, KLHL41, KPNA3, KTN1, LAPTM4B, LMOD3, LOC100505584, LOC653513, LOC728825, LRRC39, LSMEM1, METTL21C, MKNK2, MLF1, MRLN, MRPL33,
MT-CO2, MT-ND3, MT-ND4, MT1E, MT1H, MT1HL1, MT1X, MT2A, MYBPC2, MYH1, MYH7, MYL12A, MYL12B, MYL3, MYL6B, MYLK4, MYO18A, MYO18B, MYOZ2, NACA4P, NDUFA1, NDUFA5, NDUFB11, NDUFB3, NDUFB5,
NDUFV3, NEDD1, NFE2L1, NFU1, NIPSNAP2, NPY6RP, NREP, NRIP1, OPHN1, PAIP2B, PDK4, PDLIM1, PEBP4, PFKFB3, PGAM2, PHYH, PIK3R1, PKIA, PLN, PPDPFL, PPP1CB, PPP1CC, PPP1R3C, PPP6C, PPTC7,
PRKAA2, PSMA4, PSMA6, PTP4A1, PWWP3B, RAB10, RBM20, RHOBTB1, RPL13, RPL18AP3, RPL21, RPL22, RPL23A, RPL24, RPL26, RPL27, RPL29, RPL30, RPL32, RPL36A, RPL37, RPL38, RPL39, RPL3L, RPL5,
RPL6, RPL7, RPL8, RPL9, RPLP1, RPS13, RPS2, RPS20, RPS21, RPS24, RPS25, RPS29, RPS3A, RPS4X, RPS7, RTN2, RTN4, RYR1, RYR3, SELENOW, SET, SGK1, SH3BGR, SIX1, SLC25A34,
SLIRP, SMCO1, SMPX, SMTNL1, SNRPG, STUB1, STYXL2, SYNPO, SYPL1, SYPL2, TBCA, TCAP, TMA7, TMEM106B, TNNI1, TOMM7, TSPAN8, TUBA4A, TXLNB, TXNIP, UBA52, UNC45B, UQCRC1, VDAC3, VHRT,
XIRP2, XIST, YBX1
